CPC014 HCC515 6H-hy-11067-10.0
Homo sapiens, Enrichr library LINCS L1000 Chem Pert

Set type: genes differentially expressed after treatment with a drug or compound
Resource: https://clue.io/

Up-regulated or higher (61):
- PODNL1 (podocan like 1)
- SRGN (serglycin)
- RFX1 (regulatory factor X1)
- SFRP1 (secreted frizzled related protein 1)
- RFPL2 (ret finger protein like 2)
- SCARB1 (scavenger receptor class B member 1)
- OR7C1 (olfactory receptor family 7 subfamily C member 1)
- APOOL (apolipoprotein O like)
- WNT7A (Wnt family member 7A)
- C11orf71 (chromosome 11 open reading frame 71)
- RAD50 (RAD50 double strand break repair protein)
- SLC38A6 (solute carrier family 38 member 6)
- SPINK2 (serine peptidase inhibitor Kazal type 2)
- SPR (sepiapterin reductase)
- DNMT1 (DNA methyltransferase 1)
- ACSF2 (acyl-CoA synthetase family member 2)
- KCND3 (potassium voltage-gated channel subfamily D member 3)
- TP53BP1 (tumor protein p53 binding protein 1)
- CRB1 (crumbs cell polarity complex component 1)
- NPEPL1 (aminopeptidase like 1)
- REEP4 (receptor accessory protein 4)
- DPT (dermatopontin)
- PKLR (pyruvate kinase L/R)
- PTK2B (protein tyrosine kinase 2 beta)
- EDA2R (ectodysplasin A2 receptor)
- PRCP (prolylcarboxypeptidase)
- SLC39A4 (solute carrier family 39 member 4)
- TIPARP (TCDD inducible poly(ADP-ribose) polymerase)
- SOX11 (SRY-box transcription factor 11)
- ITM2B (integral membrane protein 2B)
- SOD2 (superoxide dismutase 2)
- PRX (periaxin)
- CBLL1 (Cbl proto-oncogene like 1)
- PLXDC1 (plexin domain containing 1)
- NPM1 (nucleophosmin 1)
- RGS5 (regulator of G protein signaling 5)
- KIF18B (kinesin family member 18B)
- RPL18 (ribosomal protein L18)
- TCTN3 (tectonic family member 3)
- C2CD5 (C2 calcium dependent domain containing 5)
- DUSP7 (dual specificity phosphatase 7)
- WSB2 (WD repeat and SOCS box containing 2)
- LSM14A (LSM14A mRNA processing body assembly factor)
- PLXNA1 (plexin A1)
- GBE1 (1,4-alpha-glucan branching enzyme 1)
- NPY (neuropeptide Y)
- ISG20L2 (interferon stimulated exonuclease gene 20 like 2)
- RNPS1 (RNA binding protein with serine rich domain 1)
- SERPINB13 (serpin family B member 13)
- EI24 (EI24 autophagy associated transmembrane protein)
- ULK2 (unc-51 like autophagy activating kinase 2)
- HTRA2 (HtrA serine peptidase 2)
- GNG5 (G protein subunit gamma 5)
- INHBE (inhibin subunit beta E)
- ALMS1 (ALMS1 centrosome and basal body associated protein)
- ANK2 (ankyrin 2)
- RREB1 (ras responsive element binding protein 1)
- ALDH1A3 (aldehyde dehydrogenase 1 family member A3)
- RPA1 (replication protein A1)
- GLRX (glutaredoxin)
- NPHP4 (nephrocystin 4)

Down-regulated or lower (58):
ABCA5, ABCA6, AFF3, AKR1C1, ALX3, AMACR, ARHGAP25, ARHGAP26, ARHGAP33, ARHGAP35, ARPC2, ASMTL, ATF5, ATP5F1D, ATP6V0E1, AURKA, BEX4, BHLHE40, BZW1, CA4, CACNB1, CD6, CDC40, CEP85, CLDN7,
CORO1A, DDX19A, DICER1, DPF2, DRAM1, ELAVL1, EN1, FAM149B1, FAM234B, GMCL1, GNA15, GTF3C2, HCG4B, HDAC6, HLA-DMA, HLA-DRA, HSD17B12, HSPH1, IDH1, IFT122, INPP1, INTS9, JMJD7, LDAH, LIN7A,
LINC01565, MBNL1, MELK, NCR1, PRB1, SH3BP5, STAMBP, SYNE2
